LIVF001-009
Homo sapiens, Enrichr library LINCS L1000 Chem Pert Consensus Sigs

Set type: genes differentially expressed after treatment with a drug or compound
Resource: https://maayanlab.cloud/sigcom-lincs/#/Download

Up-regulated or higher (242):
ABCA1 ABCC5 ADA2 ADGRL2 ADI1 AGPAT5 AIM2 ALCAM ALOX5 AMIGO2 AMMECR1 ANXA2 ANXA5 AP1S2 APOBEC3A AQP1 AQP3 BASP1 C5AR1 C7 CAPN2 CCDC81 CCR2 CD14 CD36
CD4 CD55 CD74 CD93 CDC20 CDC25B CDC42EP4 CDC42SE1 CDKN2A CDS1 CELSR1 CENPF CERS2 CETN2 CFP CLEC4A CLEC7A COBLL1 COL3A1 COL4A5 CPB1 CPE CRABP2 CRIP2 CRISP3
CSGALNACT1 CTBS CX3CR1 CXCR4 CYBB CYP1B1 CYP2A6 CYTL1 DAAM1 DBP DMTF1 DNAJB6 DNALI1 DRC9 E2F2 EFHC2 EFNB2 EGR3 ELANE EMP3 EPHA3 EVI2A EXT1 F13A1 FABP6
FCGR2A FCGR2B FCGR2C FCGR3B FCN1 FGF13 FGFR3 FPR1 FZD6 G3BP1 GASK1B GATA6 GLIPR1 GMPS GNAI1 GPR37 GRIA2 GSTT1 HBB HBD HBEGF HES1 HK1 HLA-DRA HLA-DRB1
HMGB2 HOXB2 HPSE HS3ST3A1 HSPA6 HSPB8 ID1 ID3 ID4 IFI44L IFI6 IFITM3 IL10RA IL13RA2 IL17RA IRF9 ITGA4 KCNJ15 KLF11 KLHL21 KMO KYNU LAMP3 LAMP5 LARP1
LGR4 LMO2 LPAR2 LPAR6 LRRC8D LSM5 MACF1 MAFB MANSC1 MB MBOAT7 MEF2A METRN MFAP3L MGP MICAL2 MMP10 MNDA MPZL2 MXI1 NACC2 NCF2 NFATC3 NME5 NMU
NOD2 NPY NPY1R NR1H2 NR4A2 NRGN NSDHL NUDT4 NUSAP1 OAS2 ODC1 OSBPL10 P2RY13 PDLIM3 PF4 PFKM PIP5K1B PLAT PLXNB2 PNMA8A PNOC PPP1R3C PRKCQ PRKD2 PRSS8
PTPRN2 PTPRZ1 RAPGEF2 RAPGEF5 RBP1 RCBTB2 RESF1 RGS4 RHOBTB3 RNASE1 RTN1 S100A12 S100A6 S100A8 S100A9 S100P SAP30 SCG2 SCRG1 SERPINA3 SERPINB2 SFRP1 SLC15A3 SLC16A1 SLC16A4
SLC22A4 SLC25A14 SLC37A4 SLC39A8 SLPI SMAD3 SPOCK1 SPP1 SRGN STEAP4 SYT1 TAGLN2 TCN1 TCTN1 TFR2 TGFB1 TGFBI THBD TIMP1 TLR1 TLR4 TLR7 TMEM123 TMEM204 TMEM248
TNFSF10 TNIK TPPP3 TPSAB1 TPSB2 TRIB2 TRIM58 TSPAN6 TUT7 UFC1 VCAN WLS XK YAP1 ZFP36L1 ZNF432 ZNF467

Down-regulated or lower (248):
A2M, AACS, ABCC1, ABCG2, ACAT2, ACSL5, ACTA2, ADAMDEC1, ADRA2A, AGAP1, AGR2, AKAP12, AKR1B1, ALDH1A1, AOC1, AREG, ARHGAP29, ARL6IP5, ASAP2, ASCL1, ATF3, AUH, B3GNT2, BAD, BATF3,
BEX3, BHLHE41, BIRC7, C1S, C2CD5, C3, CA12, CALML3, CAMK2N1, CASP7, CCDC47, CCDC86, CCN1, CD7, CD83, CES1, CFH, CHAC1, CHI3L2, CHMP6, CHPT1, CIAO3, CLDN10, CLIC5, COG5,
COL16A1, COL9A3, CPS1, CRAT, CTNNB1, CTSA, CX3CL1, CXCL12, CXCL13, CXCL14, CXCL9, CYB5R2, DAB2, DDHD2, DEPP1, DLD, DNASE1L3, DOCK1, DSTN, EBP, EIF1AY, EIF4A3, EIF5A, EMP2, ENPP4,
EPCAM, EPS8L2, FARP1, FBLN5, FBXO11, FERMT1, FERMT2, FGF9, FGFR4, FKBP1A, FKBP1B, FOXC1, FSD1, GAL, GAS6, GIPC1, GLS, GPX2, GPX3, GRAMD2B, GREM2, GSTM3, GULP1, HACD3, HAMP,
HAT1, HERPUD1, HIRA, HIVEP2, HNRNPA3, HP, HTRA1, ID2, IKBKE, ITGA6, ITGAE, ITGB1BP1, ITM2A, ITM2C, JCHAIN, KIF1C, KLC1, KLF6, KRT15, KRT19, KRT23, KRT8, L1CAM, LILRA4, LIMA1,
LPAR1, LPIN1, LPP, LSS, LTBP2, LY75, MAN1A1, MAPT, MAST4, MGLL, MID1, MME, MMP9, MNAT1, MREG, MRPS2, MUC13, MYLK, MYO5C, NCAM1, NDN, NDRG1, NNMT, NRIP1, NTRK2,
NXN, OAT, OLFM4, OPTN, OSBPL3, P2RX5, PAEP, PALLD, PCCA, PCNA, PCP4, PDGFRA, PDGFRL, PELO, PERP, PHYH, PIM1, PLCG2, PLEKHA1, PLEKHB2, PLEKHJ1, PLPP3, PLS3, PMEPA1, POLG2,
POU2AF1, POU4F1, PREP, PRUNE2, PXDN, RAB11FIP2, RAB25, RAB29, RAB40B, RARRES1, RETSAT, RFTN1, RGS1, ROCK2, RPS4Y1, RRBP1, RUFY3, RUNX1T1, SCD, SCNN1A, SCNN1B, SGCB, SGCE, SH3BP4, SLC25A11,
SLC26A3, SLC5A6, SLC7A1, SMARCA2, SMNDC1, SNTB2, SOD2, SOX9, SPINK1, SPINK2, SPINT2, SSPN, SULF1, SVEP1, SWAP70, SYNE2, TAP1, TCIM, TCP1, TESC, TFF3, TIMP3, TMEM176A, TMEM176B, TMEM51,
TMT1A, TNFAIP3, TNFRSF11B, TOX, TP53I3, TPD52, TRAF5, TRAM1, TRIM16, TSPAN4, TSPAN7, TSPYL1, TTC28, TUBA1A, UBE2E3, UGP2, VAT1, VCAM1, VEGFC, WASHC4, WIPF1, WTAP, ZNF91
